Organism: Rattus norvegicus
Source: Enrichr library DrugMatrix
Set type: genes differentially expressed in rat or human cells and tissues after a compound
Resource: https://ntp.niehs.nih.gov/drugmatrix/

Up-regulated or higher (303):
A2m, Abcb11, Acsl4, Acsm2, Adi1, Auh, Ahcy, Akap4, Akr1d1, Akr7a3, Ankrd13c, Apcs, Apoa1, Apoa2, Apoc1, Arf4, Arg1, As3mt, Asgr1, Asgr2, Atp6v1f, Babam2, Bri3, Btg2, Bzw1,
C10h17orf58, C18h18orf32, C1qbp, C2, C4bpa, C4bpb, C9, Calm2, Capn15, Ccl22, Ccng1, Cd302, Cdh1, Cdkn1a, Cdv3l1, Cept1, Cfi, Cggbp1, Chmp5, Churc1, Cib1, Cisd1, Cks1b, Cltc, Clu,
Cmbl, Cp, Cpb2, Cpn1, Cpt1a, Cr1l, Cstb, Cth, Ctsl, Cxcl1, Cyb5a, Cycs, Cyp2c22, Cyp2c6, Cyp2e1, Cyp3a18, Cyp3a23-3a1, Cyp51, Cyp7a1, Dapk1, Dcn, Ddx1, Ddx27, Decr1, Dhrs1,
Dnaja2, Uox, Dram2, Dsp, Dusp11, Ebp, Eef1b2, Lbp, Eif2s1, Eif2s2, Eif4a1, Eif5, Emc3, Enc1, Ephx1, Esd, F5, Faap24, Fabp7, Fam162a, Fam98a, Farsb, Fgb, Fh, Fmo5,
Ftcd, Gadd45a, Gchfr, Gda, Ghdc, Glul, Glyatl2, Gnpnat1, Golga7, Grpel1, Gsta3, Guk1, Hacd2, Hadhb, Herpud1, HIST1H4B, Hmgcr, Hmox1, Hnrnpk, Hp, Hprt1, HSD3B, Hspa8, Hspe1, Icam1,
Idi1, Igfbp2, Inmt, Itih3, Itih4, Itpa, Ivns1abp, Jade1, Kcna2, Kdelr2, Lamtor2, Lcn2, LOC120101643, LOC679725, Lrp11, Lurap1l, Mal2, Manf, Mat1a, Mat2b, Mbl1, Mdh2, Mgmt, Mgst1, Mien1,
Minpp1, Mrpl17, Mrpl18, Mrps35, Mrps5, Msmo1, Mtss1, Ndufa5, Ndufb11, Nek6, Net1, Nfe2l2, Cbfb, Nhej1, Ninj1, Nipsnap1, Nlgn2, Nme2, Npc2, Npm1, Nptxr, Nqo1, Nrbp2, Nsdhl, Nupr1,
Orm1, Osbpl9, Pabir1, Pacc1, Pah, Pbld1, Pcbp1, Pcolce, Pdlim1, Perp, Pgam1, Phlda3, Pla1a, Plaat3, Plxnb1, Pnpla2, Pold4, Polr2i, Ppp2ca, Ppp2r5e, Ppp3r1, Prdx1, Prkar2a, Proc, Prps1,
Psma1, Psma4, Psma5, Psma6, Psmb4, Psme1, Rab5if, Rbis, Rbp1, Rcl1, Retreg1, RGD1561181, RGD1563521, RGD1564906, RGD1565157, Rheb, Rnd2, Rnf128, Rnf139, Rnf7, Rpl12, Rpl23, Rps10, Rps15, Rps17,
Rps19, Rps20, Rps3a, Rps8, Rraga, Rsl1d1, Sar1b, Sc5d, Sdf2l1, Sec11a, Sec11c, Sec23b, Selenof, Sephs2, Serp1, Serpina10, Serpina11, Serpina3n, Serpina7, Serpind1, Slc38a2, Slc38a3, Smad5, Smpd1, Snrpel1,
Sorbs1, Spcs3, Srd5a2, Srm, Stap2, Stat3, Stradb, Sub1, Sulf2, Sult1a1, Tarbp2, Tceal8, Tceal9, Tcp1, Tfrc, Tgoln2, Timm10, Timm23, Timm8a1, Tm4sf4, Tmed10, Tmed2, Tmed9, Tmem14c, Tmem176a,
Tmem256, Tmem97, Tmem9b, Tnf, Tnfrsf12a, Tprg1l, Tpt1, Trappc13, Tubb4b, Txn1, Txnip, Uba2, Ube2b, Ube2g2, Ube2v2, Ubl3, Ufsp2, Ugdh, UGT1A6, Upb1, Urah, Vdac2, Vdac3, Vegfa, Vmp1,
Vps29, Wdr12, Zfand6

Down-regulated or lower (297):
Serping1, Lman1, Cdip1, Tollip, Pdia5, Echs1, Sod1, Dgat2, Pdia4, C1qc, Pc, Erp29, Avpr1a, Vkorc1, Rida, Hsd3b7, Gpat4, Rpl10, G0s2, SULT1C1, Arhgef19, Fmo3, Fbxw5, Slpi, Atp5f1a,
Creg1, Ctsc, Acly, Atp5f1c, Acadm, Azgp1, Gucy1b2, Fth1, Adipor2, Grhpr, Gbe1, Ppp1r3c, Rbm8a, Akr1c14, Selenop, Cyp2a2, Dmgdh, Sdc2, Pnp, Mif, Arap1, Depp1, Sult2a1, Rnf19a, Slc37a4,
Taldo1, Cd74, Fads1, Ivd, Hal, Crem, Nnt, Pgk1, P4hb, Ndufb10, Plbd2, Pigr, Slc46a1, Serpina3c, Slc6a13, Ndufb8, Park7, Znrf1, Lrp1, C3, Retsat, Zfp36l1, Igfbp3, Rpsa, Ethe1,
Sdhb, Cavin3, Bkgd, Abat, Aldh3a2, Cyp2c11, Hacl1, Bmp1, Dhtkd1, Ddc, Ctsh, Cyp4f6, Prph, Tagln2, Prdx4, Kynu, Eci3, Osgin1, Lcat, Pecr, Hrg, Fasn, Acads, Egfr, Gjb1,
Hsd17b6, Ugt2b15, Gls2, Khk, Atp5mc1, Acox2, Nr1h4, Clpx, Trap1, Akr1a1, Mgat4b, Csrp1, Clec4f, Pklr, Macrod1, Enpep, Rpl32, Fcgrt, Asic3, Cdo1, Echdc2, Gnmt, Smim14, Adhfe1, Tst,
Aifm1, Aspg, Fads2, Pdia3, Hspa5, Amfr, Alas2, Maob, Ang, Rarres2, Hsd17b10, Crym, Acp2, Pitpnb, Nr1h3, Hao2, Serpina3m, Gstm1, Fbp1, Slco2b1, Rpl10a, Ppdpf, Bckdhb, Ndufv2, Amacr,
Ldhal1, Atp5f1d, Fcna, Ca3, Abcc6, Ltbp4, Napa, Apoe, Lhpp, Csad, Fahd1, C1qa, Gcgr, Gc, Inpp5d, Plpp3, Agt, Gckr, Selenbp1, Pttg1ip, Ndufa3, Slc22a18, Tuba1b, Nfib, Atp6v0b,
Mxd4, Cxcl12, Sert1, Alb, Cebpa, Nit2, Tsku, Ces1c, Slc25a10, Apoa5, Prodh2, Dnase1l3, Dpys, Pxmp4, Stac3, RGD1565889, Cyp1a2, Cox5a, Copz1, Cpq, Stat2, Pgap6, Gclm, Cyp2f4, Adtrp,
Psmb3, Ndufs7, Prdx2, Ankrd46, Scp2, Lipc, Otc, Sds, Bach1, Hsd17b2, Rmnd1, Fetub, Baat, Naxd, Fam120a, Stmn1, Ccl6, Slc25a25, Slc66a2, Septin9, Papss2, Ppa1, Msrb1, Ldha, Tmem150a,
Cope, Cbs, Cox7b, Tyrobp, Ctdsp1, Vtn, Cib2, Shmt2, Pon1, Dio1, Fabp1, Pgls, Oaf, Tmpo, Cldn3, Mocs1, Plg, Map2k5, Rnls, Eef2, Srd5a1, Psme4, Isca2, Tacr1, Sparc,
LOC100910973, Htra1, Slc22a7, Myh9, Pccb, Mpp1, Pck1, C1qb, Cdc50a, Inhbe, Sigmar1, Popdc2, Gamt, Adh1c, Hadh, Rnase4, Tmem205, Nrep, Anxa2, Stard10, Rab38, Pgrmc1, Pmvk, Sult1e1, Ugp2,
Aif1, C10h5orf15, RT1-Da, Tsc22d1, Lamp2, Comt, Dhrs3, Acadl, Wbp1l, Tmbim6, Spp2, G6pc1, Rpl6, Rnaset2, Abcc2, Acsl1, Dcxr, Nit1, Rcbtb2, Slc25a30, Etfb, Nt5e

Gene set: Mitomycin C-1.7 mg/kg in Saline-Rat-Liver-5d
